# debrisoquine

Organism: Homo sapiens
Source: DSigDB
Evidence: expression signature from Connectivity Map microarrays

Down in MCF7 cells (3):
- TRMT2B (tRNA methyltransferase 2B)
- CFDP1 (chromatin remodeling protein CFDP1)
- GINS4 (GINS complex subunit 4)

Up in MCF7 cells (1):
- APP (amyloid beta precursor protein)

Down in PC3 cells (3):
- EEF1D (eukaryotic translation elongation factor 1 delta)
- RPL14 (ribosomal protein L14)
- TCF3 (transcription factor 3)

Up in PC3 cells (13):
ILF3, TMED2, LIMD1, ATP6V1A, PIP5K1A, UBE4B, PXN, PPP3R1, DDX3X, FKBP1A, YWHAE, NSD2, ATM
